Organism: Homo sapiens
Source: Harmonizome dataset LINCS L1000 CMAP Chemical Perturbation Consensus Signatures
Set type: small molecule perturbation
Association: gene-small molecule associations by differential expression of gene following small molecule perturbation
Measurement: gene expression by L1000 assay

Increased expression (20):
ZG16 MS4A12 FAIM2 HPCAL4 ZC2HC1C PTPRO ATP2C2 CREBL2 DHRS7B PHYHIP MSRA CLCA4 BEST2 THAP10 CD3E CLXN TMEM33 IL17RB STRAP ACSBG1

Decreased expression (25):
- RPS6 (ribosomal protein S6)
- RPL8 (ribosomal protein L8)
- RPL4 (ribosomal protein L4)
- RPS16 (ribosomal protein S16)
- RPS2 (ribosomal protein S2)
- RPL18 (ribosomal protein L18)
- RSF1 (remodeling and spacing factor 1)
- RPL22 (ribosomal protein L22)
- NACA (nascent polypeptide associated complex subunit alpha)
- RPL6 (ribosomal protein L6)
- DIS3 (DIS3 exosome endoribonuclease and 3'-5' exoribonuclease)
- KANSL1L (KAT8 regulatory NSL complex subunit 1 like)
- RPL11 (ribosomal protein L11)
- MAP7D3 (MAP7 domain containing 3)
- RPL13A (ribosomal protein L13a)
- HMG20B (high mobility group 20B)
- VGLL3 (vestigial like family member 3)
- C1GALT1 (core 1 synthase, glycoprotein-N-acetylgalactosamine 3-beta-galactosyltransferase 1)
- HIP1 (huntingtin interacting protein 1)
- VPS13B (vacuolar protein sorting 13 homolog B)
- RPL5 (ribosomal protein L5)
- RPS3 (ribosomal protein S3)
- COL5A1 (collagen type V alpha 1 chain)
- RPL3 (ribosomal protein L3)
- SFSWAP (splicing factor SWAP)

Set: BRD-K06482871
